# ICI-182,780(Fulvestrant) GSE35428 mcf7:338

Organism: Homo sapiens
Source: Enrichr library MCF7 Perturbations from GEO
Set type: genes differentially expressed in MCF7 cells after a perturbation
Resource: http://www.ncbi.nlm.nih.gov/geo/

Up-regulated or higher (162):
CAMK2N1 LOC100506979 IL1R1 TMEM150A PRR5-ARHGAP8 CAMK1D BMF CYFIP2 CCDC125 CRISP3 ATOSA IGDCC3 EFNA1 GPR160 DLX2 VPS37A ZNF750 UBE2QL1 LOC100509764 ARHGAP18 BTG2 PLK2 SERHL2 VTCN1 KRT80
FAM107B EGR1 IFIT1 NDP DCAF4 LOC100508342 BST2 RAB27B ADHFE1 STON1 TSPAN1 UGT1A4 TRGC2 ABCG1 BEX4 MYO1B H2AC6 ID2B ZG16B CYTOR MXD4 UGT1A10 ST3GAL5 DEGS1 MISP
TCF7L1 ALDH4A1 VMP1 SALL4 JUP HOXC13 TFPI SEMA4C GRHL3 BIK SGCG ID1 TSC22D3 PLPP2 ST8SIA4 DRD1 CPNE4 SLC26A11 SOX9 MKNK2 FGF13 IFI44L YIPF1 COX19 RETREG1
LOC154761 FAM110C S100A16 ENC1 PRSS8 YPEL5 NVL LINC00963 NUAK1 PRKCD H2BC21 RASD1 LHFPL2 DYNLRB2 CREBRF GOLT1A ACKR3 EPB41L5 CFAP206 N4BP3 CDK6 HCAR3 NQO1 GSAP ERC2
TIMP3 ZNF804A S100A14 TSPAN31 AHRR ASB9 PRICKLE1 CMPK2 TNFRSF11B GRB14 PLGLB1 TSPYL2 RFX5 LOC100286909 PNRC1 GHR SYTL2 LOC101926996 RILPL2 NTN4 NBEA SLC12A5 VIPR1 BCAR3 DDIT4
LOC284379 BLNK L1CAM RND3 CREB3L4 MME CORO2A ATP2B1-AS1 ID3 TARP CSTA EFHD1 LXN TPK1 H2BC8 LIMA1 ITGB6 TMC4 SHFL CCNG2 MATN2 LOC653602 PLGLA BAK1 GDPD3
CALCOCO1 YPEL3 APOD OAS1 MB RAB26 PIK3R3 MX1 RUNDC3B HILPDA KIF28P ELF3

Down-regulated or lower (438):
ACAT2 ACOT7 ACYP1 ADRA2A AGR2 AGR3 ANLN ARHGAP11A ARHGAP19 ARHGAP36 ASF1B ASPM ATAD2 ATRIP AUNIP AURKA AURKB BARD1 BCL2L12 BIRC5 BLM BMP5 BORA BRCA1 BRCA2
BRI3BP BRIP1 BUB1 BUB1B C12orf60 C18orf54 C1orf226 C1QTNF6 C4orf46 C5 C5orf34 C6orf141 C9orf40 CA2 CALCR CAP2 CAV1 CBX5 CCDC167 CCDC74B CCDC77 CCN5 CCNA2 CCNB1 CCNE2
CCNF CDC20 CDC25A CDC25C CDC45 CDC6 CDC7 CDCA2 CDCA3 CDCA4 CDCA5 CDCA7 CDCA8 CDH26 CDK1 CDK2 CDKN2C CDKN3 CDT1 CELSR2 CENPA CENPE CENPF CENPH CENPI
CENPK CENPL CENPM CENPN CENPO CENPQ CENPS CENPU CENPW CEP152 CEP55 CEP72 CEP78 CEP85 CHAF1A CHAF1B CHEK1 CHEK2 CHRNA5 CHTF18 CIP2A CIT CKAP2L CKLF CKS1B
CKS2 COL21A1 CPAP CTHRC1 CTNNAL1 CTPS1 CTSD CXCL12 CYP24A1 DBF4 DCK DCLRE1A DDIAS DDX11 DEPDC1 DEPDC1-AS1 DEPDC1B DHFR DLGAP5 DNA2 DOK7 DONSON DPYSL2 DSCC1 DSN1
DTL DUT E2F1 E2F7 E2F8 EGR3 ELOVL2 EMC3-AS1 EME1 ENDOD1 EP300-AS1 EPR1 ERCC6L ESPL1 EXO1 EXOSC9 EZH2 FABP5 FAM111B FANCA FANCG FANCI FBXO5 FEN1 FHL1
FHL2 FIGNL1 FIRRM FKBP5 FLJ45482 FOXC1 FOXM1 GABPB1 GAS2L3 GFRA1 GGH GINS1 GINS2 GINS3 GINS4 GLA GMNN GPR137C GPSM2 GREB1 GTSE1 H2AX H4C3 HASPIN HAUS1
HAUS7 HAUS8 HELLS HES6 HJURP HMMR HSD17B6 HSPA2 HSPA4L HYLS1 IGFBP4 IGSF1 IL17RB IMPA2 INAVA ITGB3BP JAK2 KCNK5 KIF11 KIF14 KIF15 KIF18A KIF18B KIF20A KIF22
KIF23 KIF2C KIF4A KLK11 KNL1 KNSTRN KNTC1 LIG1 LMNB1 LMNB2 LOC100128361 LOC100133660 LOC100288693 LOC100506847 LOC100506966 LOC100507307 LOC100510377 LOC389831 LOC642846 LOC81691 LRP8 LRR1 MAD2L1 MASTL MCM10
MCM2 MCM3 MCM4 MCM5 MCM6 MCM7 MDC1 MELK MGP MIR924HG MIS18A MKI67 MND1 MNS1 MSMB MTFP1 MTFR2 MYB MYBL1 MYBL2 NASP NCAPD2 NCAPD3 NCAPG NCAPG2
NCAPH NDC1 NDC80 NECAB1 NEIL3 NEK2 NEMP1 NEURL1B NOS1AP NPY1R NPY5R NR2C2AP NRM NUDT1 NUF2 NUP107 NUP155 NUP85 NUSAP1 OIP5 OLFM1 ORC1 ORC6 OVOS2P PAQR4
PARP2 PARPBP PBK PCLAF PCNA PCOLCE2 PCP4 PDZK1 PGLYRP2 PGR PHF19 PHLDA1 PIMREG PKIB PKMYT1 PLK1 PLK4 PMAIP1 PMCH POC1A POLA1 POLA2 POLD1 POLE POLE2
POLQ PPIF PRC1 PRIM1 PRSS23 PRTFDC1 PSMC3IP PSRC1 PTPRG-AS1 PTTG1 RAB31 RACGAP1 RAD18 RAD51 RAD51AP1 RAD54B RAD54L RAI14 RAMP1 RAMP3 RAPGEFL1 RASGRP1 RBBP8 RBL1 RBM24
RBP7 RDM1 RECQL4 RERG RET RFC2 RFC3 RFC4 RFC5 RFWD3 RHOBTB1 RIBC2 RLN2 RMI1 RMI2 RMST RNASEH2A RPL39L RRM1 RRM2 RUMY4 SAAL1 SACK1D SASS6 SAXO6
SERPINA3 SFN SFXN2 SGK1 SGK3 SGO1 SGO2 SHCBP1 SIAH2 SKA1 SKA3 SKP2 SLC25A19 SLC26A2 SLC27A2 SLC29A1 SLC36A4 SLC39A8 SLC68A1 SLC6A14 SLC7A5 SLF1 SMC2 SMC4 SMIM13
SPAG5 SPC24 SPC25 SPDL1 SPHK1 SPIN4 SPOCD1 STIL SULF1 SUV39H1 SUV39H2 SYNPO2 SYTL5 TACC3 TAF5 TCF19 TEDC2 TEX30 TFF1 TICRR TIPIN TK1 TLCD3A TMEM164 TMEM64
TMPO TMPO-AS1 TMPRSS4 TMSB15A TOP2A TOPBP1 TPD52L1 TPX2 TREX2 TRIP13 TROAP TSPAN5 TTK TUBA1B TUBA1C TUBA4A TUBB TUBB2A TUBB3 TUBB4B TUBB6 TUBG1 TYMS UBE2C UBE2S
UBE2T UHRF1 USP1 VRK1 VXN WDHD1 WDR76 XRCC3 ZGRF1 ZNF367 ZNF850 ZWILCH ZWINT

Study: GSE35428
